Set: Atazanavir (sulfate)_NCI-H460
Species: Homo sapiens
Database: Harmonizome dataset Tahoe Therapeutics Tahoe 100M Perturbation Atlas
Description: Atazanavir (sulfate) perturbation in NCI-H460 cell line (Tahoe Therapeutics)
Set type: drug perturbation
Association: gene-drug perturbation associations by differential expression of gene following drug perturbation
Measurement: gene expression by RNA-seq

Increased expression (100):
FN1, IGFBP3, MCL1, ADAMTS6, RASSF8, VIM, EFNA5, CD55, HERC4, COL5A2, LIMCH1, SEMA3A, DCBLD2, S100A6, AGAP1, DNER, NPAS2, ESYT2, HSP90B1, FNDC3B, STC1, PGK1, PABPC1, PTPN12, ZEB2,
PYGL, CANX, WARS1, ZC3HAV1, SOD2, KMT2C, SERPINE2, BMERB1, LRRFIP1, NBEAL1, PTEN, IGF2BP3, TAF15, TBC1D8, OGA, PCBP3, RBMS3, ITPRID2, CNOT2, EPB41L3, SCD, SAMD4A, COPA, RAI1, INHBA,
CDH13, CD109, SLC38A2, GBE1, MON2, FNDC3A, USP34, COL4A6, SPAG9, MAP3K20, AKAP13, SOX4, ASH1L, GPRC5A, PRSS23, HLA-A, WSB1, PDGFA, TFPI, GRB10, TRIO, JMJD1C, ZFHX3, LAMC1, MAP4K4,
BIRC6, FTH1, TNFAIP3, SLC25A37, NFAT5, RBPJ, BTG1, SDK1, DDX60, P4HA1, DHRSX, AVL9, LMNA, PLEKHA5, SLC7A2, KLF7, MSN, SRGAP1, MYOF, NF1, MTHFD1L, SNCA, EIF1, RABGEF1, GOLGA4

Decreased expression (100):
- TXNRD1 (thioredoxin reductase 1)
- CDH11 (cadherin 11)
- GRAMD1B (GRAM domain containing 1B)
- HSP90AA1 (heat shock protein 90 alpha family class A member 1)
- RPS2 (ribosomal protein S2)
- COL8A1 (collagen type VIII alpha 1 chain)
- HSPA5 (heat shock protein family A (Hsp70) member 5)
- FTL (ferritin light chain)
- HSP90AB1 (heat shock protein 90 alpha family class B member 1)
- DPP10 (dipeptidyl peptidase like 10)
- NAMPT (nicotinamide phosphoribosyltransferase)
- SPOCK1 (SPARC (osteonectin), cwcv and kazal like domains proteoglycan 1)
- NPM1 (nucleophosmin 1)
- PDE4D (phosphodiesterase 4D)
- ANTXR1 (ANTXR cell adhesion molecule 1)
- SLC7A11 (solute carrier family 7 member 11)
- ATP1B3 (ATPase Na+/K+ transporting subunit beta 3)
- RPS6 (ribosomal protein S6)
- RPL38 (ribosomal protein L38)
- CENPF (centromere protein F)
- HSPD1 (heat shock protein family D (Hsp60) member 1)
- ASPH (aspartate beta-hydroxylase)
- HNRNPA2B1 (heterogeneous nuclear ribonucleoprotein A2/B1)
- PDE10A (phosphodiesterase 10A)
- RPL23 (ribosomal protein L23)
- RGS2 (regulator of G protein signaling 2)
- EIF3A (eukaryotic translation initiation factor 3 subunit A)
- CADM2 (cell adhesion molecule 2)
- RPL12 (ribosomal protein L12)
- HSPA8 (heat shock protein family A (Hsp70) member 8)
- POTEF (POTE ankyrin domain family member F)
- EIF4A1 (eukaryotic translation initiation factor 4A1)
- RPLP1 (ribosomal protein lateral stalk subunit P1)
- PRDX1 (peroxiredoxin 1)
- DHX9 (DExH-box helicase 9)
- MATR3 (matrin 3)
- PRKN (parkin RBR E3 ubiquitin protein ligase)
- TKT (transketolase)
- GAPDH (glyceraldehyde-3-phosphate dehydrogenase)
- ATP5F1B (ATP synthase F1 subunit beta)
- PTPRM (protein tyrosine phosphatase receptor type M)
- RPL26 (ribosomal protein L26)
- RPL19 (ribosomal protein L19)
- PSMD14 (proteasome 26S subunit, non-ATPase 14)
- RPL4 (ribosomal protein L4)
- AKR1C1 (aldo-keto reductase family 1 member C1)
- YBX1 (Y-box binding protein 1)
- IPO7 (importin 7)
- NQO1 (NAD(P)H quinone dehydrogenase 1)
- CXCL8 (C-X-C motif chemokine ligand 8)
- RPL37A (ribosomal protein L37a)
- RPS8 (ribosomal protein S8)
- LUC7L3 (LUC7 like 3 pre-mRNA splicing factor)
- RPS16 (ribosomal protein S16)
- CNOT1 (CCR4-NOT transcription complex subunit 1)
- PLCB1 (phospholipase C beta 1)
- RPL36 (ribosomal protein L36)
- RPS12 (ribosomal protein S12)
- NFE2L2 (NFE2 like bZIP transcription factor 2)
- RPL5 (ribosomal protein L5)
- RPL3 (ribosomal protein L3)
- RAB3B (RAB3B, member RAS oncogene family)
- ANLN (anillin, actin binding protein)
- CCT3 (chaperonin containing TCP1 subunit 3)
- PDE7B (phosphodiesterase 7B)
- ZSWIM6 (zinc finger SWIM-type containing 6)
- ASPM (assembly factor for spindle microtubules)
- EPHA5 (EPH receptor A5)
- TUSC3 (tumor suppressor candidate 3)
- NCKAP1 (NCK associated protein 1)
- RPL35 (ribosomal protein L35)
- ALPK2 (alpha kinase 2)
- MAML3 (mastermind like transcriptional coactivator 3)
- TAF1D (TATA-box binding protein associated factor, RNA polymerase I subunit D)
- IMMP2L (inner mitochondrial membrane peptidase subunit 2)
- RPS24 (ribosomal protein S24)
- LSAMP (limbic system associated membrane protein)
- MT2A (metallothionein 2A)
- ADARB2 (adenosine deaminase RNA specific B2 (inactive))
- XPR1 (xenotropic and polytropic retrovirus receptor 1)
- RPLP2 (ribosomal protein lateral stalk subunit P2)
- DNAH14 (dynein axonemal heavy chain 14)
- G3BP1 (G3BP stress granule assembly factor 1)
- SERBP1 (SERPINE1 mRNA binding protein 1)
- MPP2 (MAGUK p55 scaffold protein 2)
- RPS19 (ribosomal protein S19)
- NT5C2 (5'-nucleotidase, cytosolic II)
- GREM2 (gremlin 2, DAN family BMP antagonist)
- TUBA1B (tubulin alpha 1b)
- CALM2 (calmodulin 2)
- RPS29 (ribosomal protein S29)
- CMSS1 (cms1 ribosomal small subunit homolog)
- PCNX2 (pecanex 2)
- RPS21 (ribosomal protein S21)
- HSPE1 (heat shock protein family E (Hsp10) member 1)
- RPS23 (ribosomal protein S23)
- RPL18 (ribosomal protein L18)
- RPL6 (ribosomal protein L6)
- RPL31 (ribosomal protein L31)
- TPM3 (tropomyosin 3)
